# LJP006 HS578T 3H-A443654-0.37

Organism: Homo sapiens
Source: Enrichr library LINCS L1000 Chem Pert
Set type: genes differentially expressed after treatment with a drug or compound
Resource: https://clue.io/

Up-regulated or higher (60):
FARP1 LTBP3 ABAT FOLR1 CTSB IDS BCHE CFH PLAAT4 UGT2B28 CP PLAT FUCA1 ATP6V0E2 SERPINF1 SLC2A10 CAND2 ALCAM RHOBTB3 MDFIC APLP2 TTC3 DTX4 ASAH1 MEIS1
MBNL2 DPYSL3 LYN CARMIL1 ANKRD10 PDGFC CYBB BTN3A2 GOLM1 CST3 GPX1 PLCE1 C1QTNF3 PTPRD NMU RGS10 CAPG LAMP5 CFB WFDC2 CCND2 SLC15A2 COL3A1 NPC2 ARHGEF40
XIST FAS PRKCB BHLHE41 GOLIM4 TGFB1I1 CTSH FBLN1 MMP9 CLIC5

Down-regulated or lower (68):
- ADM (adrenomedullin)
- ARMCX1 (armadillo repeat containing X-linked 1)
- BTG1 (BTG anti-proliferation factor 1)
- CADM1 (cell adhesion molecule 1)
- CCL2 (C-C motif chemokine ligand 2)
- CCNF (cyclin F)
- CDKN1A (cyclin dependent kinase inhibitor 1A)
- CEBPB (CCAAT enhancer binding protein beta)
- CEBPG (CCAAT enhancer binding protein gamma)
- CHIC2 (cysteine rich hydrophobic domain 2)
- CXCL12 (C-X-C motif chemokine ligand 12)
- DDIT4 (DNA damage inducible transcript 4)
- DDX3Y (DEAD-box helicase 3 Y-linked)
- DEPP1 (DEPP autophagy regulator 1)
- DHRS2 (dehydrogenase/reductase 2)
- DKK1 (dickkopf Wnt signaling pathway inhibitor 1)
- DNAJB1 (DnaJ heat shock protein family (Hsp40) member B1)
- EDN1 (endothelin 1)
- EIF5 (eukaryotic translation initiation factor 5)
- FABP5 (fatty acid binding protein 5)
- FOXG1 (forkhead box G1)
- GADD45A (growth arrest and DNA damage inducible alpha)
- GATA3 (GATA binding protein 3)
- GNG11 (G protein subunit gamma 11)
- H2AX (H2A.X variant histone)
- H4C3 (H4 clustered histone 3)
- HILPDA (hypoxia inducible lipid droplet associated)
- HMGCS1 (3-hydroxy-3-methylglutaryl-CoA synthase 1)
- HMOX1 (heme oxygenase 1)
- HSPA1A (heat shock protein family A (Hsp70) member 1A)
- HSPA2 (heat shock protein family A (Hsp70) member 2)
- IER2 (immediate early response 2)
- IER3 (immediate early response 3)
- ISG20 (interferon stimulated exonuclease gene 20)
- JUN (Jun proto-oncogene, AP-1 transcription factor subunit)
- JUND (JunD proto-oncogene, AP-1 transcription factor subunit)
- KLHL9 (kelch like family member 9)
- KRT6B (keratin 6B)
- KRT81 (keratin 81)
- LYPD3 (LY6/PLAUR domain containing 3)
- MAFF (MAF bZIP transcription factor F)
- MAPKAPK5 (MAPK activated protein kinase 5)
- MAT2A (methionine adenosyltransferase 2A)
- MCL1 (MCL1 apoptosis regulator, BCL2 family member)
- MYBL1 (MYB proto-oncogene like 1)
- NRIP1 (nuclear receptor interacting protein 1)
- NRN1 (neuritin 1)
- PMAIP1 (phorbol-12-myristate-13-acetate-induced protein 1)
- RAE1 (ribonucleic acid export 1)
- RCAN1 (regulator of calcineurin 1)
- RHOB (ras homolog family member B)
- RRS1 (regulator of ribosome synthesis 1)
- S100A7 (S100 calcium binding protein A7)
- S100A8 (S100 calcium binding protein A8)
- SGK1 (serum/glucocorticoid regulated kinase 1)
- SLC2A5 (solute carrier family 2 member 5)
- SLC38A1 (solute carrier family 38 member 1)
- SMAD1 (SMAD family member 1)
- SNX11 (sorting nexin 11)
- SPP1 (secreted phosphoprotein 1)
- SRGN (serglycin)
- STC1 (stanniocalcin 1)
- TBP (TATA-box binding protein)
- TFAP2A (transcription factor AP-2 alpha)
- UCHL1 (ubiquitin C-terminal hydrolase L1)
- XBP1 (X-box binding protein 1)
- ZFAND5 (zinc finger AN1-type containing 5)
- ZNF200 (zinc finger protein 200)
